CPC003 HA1E 6H-dactinomycin-10.0
Homo sapiens, Enrichr library LINCS L1000 Chem Pert

Set type: genes differentially expressed after treatment with a drug or compound
Resource: https://clue.io/

Up-regulated or higher (100):
MTMR7, ARHGAP19, KCNS1, KDELR2, CYP1A2, YME1L1, AOX1, AHCYL2, EID1, LOC145678, PRPF18, NPAS2, ACTL7A, PSG3, TAF1A, TCF3, GPRASP3, PNP, ZNF83, AFF1, BCL6, GRK6, OGT, NTRK2, KIF22,
LILRB3, CCDC7, TG, ZNF821, INTS9, POLR2I, ADCY9, NR3C2, AKAP6, TADA3, RRAGA, CRY2, LAMA1, ATP6V0E1, IGF2R, KRT5, TGM2, IL17RC, KCNQ2, ADARB1, ARHGAP22, ZKSCAN4, PRR16, IFT81, TP53AIP1,
JAK3, SYNRG, NABP2, PRAMEF11, ATP8B2, NR3C1, WFDC8, MAB21L1, TANK, CELF2, SEC63, DYNC1LI2, ADAM17, ADD3, CLCNKB, LOXL2, APOBEC3B, PPP2R5D, CCND2, CASP1, CPNE6, MSX1, ECEL1, PTMA, ANGPT2,
TJAP1, DDX27, MAPKBP1, NR4A3, F3, PPP1R13L, CBLL1, PHC1, SASH3, LRTM1, IGSF3, TGFBR2, APOBEC3A, IER3IP1, NPAS1, KCNQ1, STAMBP, LDLRAP1, TAPBPL, CD68, CHCHD7, CDK10, ITPK1, NCR1, IGFALS

Down-regulated or lower (140):
DDX19A, LIPA, AMDHD2, FBXO9, CIB2, DUS1L, MAP2K5, CD6, CRISP1, CREBBP, ACTL8, AASS, NOSIP, ICAM1, BNIP3L, GPX2, HAND2, FAIM, EPB41L2, ADAM11, KIF14, CAPRIN1, ZNF586, ADM, BRD4,
EML3, KIF5C, DAG1, LYRM1, MELK, FDFT1, BABAM2, SORBS3, GAS2, CNOT4, SH3BP5, AICDA, RECK, RAC2, DAXX, CAMK1G, ADCY10, CARMIL1, BTG1, IGFBP1, CCN2, SYPL1, ARHGAP28, ARID4A, ARHGAP25,
CA12, FTCD, RPN1, DEPDC1, JPT2, SMIM8, KLHL21, CACNB1, DEPDC5, JADE2, TP53BP1, EDNRB, LAMP5, CCHCR1, HOMER2, CD3G, CLINT1, CRB1, VPS26C, HROB, EGFR, CEP85, PTK2B, CTRL, TMCO1,
BTG3, ANGPTL2, CA5BP1, CSH1, AFM, FAM162A, ARPC2, CASP3, HCN2, ZXDB, RHOV, CCDC59, GPC4, CHI3L1, GINS4, GTF2E2, C2, VIPAS39, DCAF8, RALA, ATXN7L1, CCL5, EED, FKBP4, CDKN2A,
ACTL7B, ABCD2, NPC1, CELF2, CENPM, KAT6A, ANKRD36BP2, B3GALT1, ACAP1, CSNK1G1, RAB11B, OXA1L, ARID5B, HEG1, DDX3X, CALU, STAT5B, GYPA, DNAI2, CITED2, DNAAF2, ABCA5, EHMT1, FBXL12, NNT,
MNAT1, ADAMTS2, CYP3A43, GP2, ARL4D, SKIC2, SMNDC1, PRCP, CYP20A1, COPS7A, ABCA6, BCAT1, C11orf71, NUS1P3, TWF2
